Organism: Homo sapiens
Source: CM4AI KOLF21J CRISPRi Gene Perturbation Atlas, Harmonizome

Up-regulated genes (204):
AAMDC, AASS, ACP1, ADAMDEC1, ADGRV1, AGO2, ALG10B, ASCL2, ATP2B3, B3GNT8, BMP3, C22orf31, C2orf78, CACNA2D4, CARD6, CCDC42, CCR3, CCR9, CELA2A, CEP295NL, CFAP157, CFB, CFHR3, CGB7, CHADL,
CHIT1, CHMP3, CIMIP3, CLCN7, CNR2, COL9A2, COMMD9, COX7A2L, CPA2, CPPED1, DLX4, DMTN, DNAAF1, DOCK8, EBF2, EFCC1, EFR3A, ELAVL3, ENTPD3, ERVW-1, F12, FAM3A, FAM3D, FBXO47, FGF16,
FGF17, FGF7, FIMP1, FLI1, FMNL2, FOLR1, FUT6, GALR2, GCOM1, GDF7, GDPD3, GH1, GLMN, GMFG, GNAT3, GOLGA8N, GP5, GPD1, GPR142, GPR18, GRIN1, GUCA1C, H1-8, HIGD2B, HKDC1,
IFI44L, IFITM10, IGFBP6, IL15RA, IL9R, ISLR2, KCNA7, KCNK4, KLK2, KLK4, KNG1, LANCL3, LBP, LKAAEAR1, LMX1A, LOXL4, LRG1, LRRC24, LRRC8C, LRRN4CL, LY6H, LYZL1, LYZL6, MAB21L2, METTL21C,
MINAR2, MMP20, MMRN1, MORC1, MRLN, MUCL3, MYADML2, MYO10, MYO7B, MYT1L, NDST4, NHERF4, NIPAL1, NPR3, NRGN, NRN1, NTRK2, NTS, NXNL1, NXPE2, OAS2, OLIG3, OPRD1, OR4D6, OR52H1,
OR5H2, OR6C74, ORC5, OSR2, PADI1, PAX7, PLN, PMS1, PRR29, PRRX1, PRSS55, PTGFR, PTPA, PTPN1, PTPN7, RASL12, RASSF6, RCSD1, REP15, RFPL3, RGPD4, RGS9BP, RNF113B, RNF157, RS1,
RSPH4A, RSPH6A, SAMD8, SAMD9, SEPTIN12, SFXN3, SH3TC2, SHISA7, SHOX2, SIRPG, SLC32A1, SLC35G6, SLC5A7, SLC7A4, SLC9C2, SMIM32, SNRPB, SPACA5, SPAM1, SPATA31H1, SPMIP3, SPRYD3, SYTL4, TAF2, TBC1D26,
TBPL2, TFAP2A, TGM4, TMEM151B, TMEM184A, TMEM40, TMPRSS13, TMT1A, TNKS, TP63, TPH1, TRIM31, TSPAN19, TWIST1, TYR, UBXN1, UGT1A7, UGT2A1, UMOD, UNC13C, VAC14, VXN, WRAP53, WT1, ZAP70,
ZNF658, ZNF804A, ZNF831, ZP1

Silenced gene: SPTSSB
